Organism: Homo sapiens
Source: Enrichr library LINCS L1000 Chem Pert
Set type: genes differentially expressed after treatment with a drug or compound
Resource: https://clue.io/

Up-regulated or higher (93):
- TPI1 (triosephosphate isomerase 1)
- GNAQ (G protein subunit alpha q)
- LIMCH1 (LIM and calponin homology domains 1)
- HOMER2 (homer scaffold protein 2)
- SMYD3 (SET and MYND domain containing 3)
- PRCP (prolylcarboxypeptidase)
- NPTN (neuroplastin)
- CAT (catalase)
- EN1 (engrailed homeobox 1)
- AMDHD2 (amidohydrolase domain containing 2)
- AASS (aminoadipate-semialdehyde synthase)
- IL22RA1 (interleukin 22 receptor subunit alpha 1)
- DSN1 (DSN1 component of MIS12 kinetochore complex)
- SLC30A10 (solute carrier family 30 member 10)
- NOS2 (nitric oxide synthase 2)
- AP2S1 (adaptor related protein complex 2 subunit sigma 1)
- LSM14A (LSM14A mRNA processing body assembly factor)
- RAD50 (RAD50 double strand break repair protein)
- TFCP2 (transcription factor CP2)
- IER3IP1 (immediate early response 3 interacting protein 1)
- NR0B1 (nuclear receptor subfamily 0 group B member 1)
- ATP2B3 (ATPase plasma membrane Ca2+ transporting 3)
- UTP14A (UTP14A small subunit processome component)
- TBC1D1 (TBC1 domain family member 1)
- CEP104 (centrosomal protein 104)
- CAPN10 (calpain 10)
- TMEM106C (transmembrane protein 106C)
- NPAS2 (neuronal PAS domain protein 2)
- AGRN (agrin)
- FEZ2 (fasciculation and elongation protein zeta 2)
- FRY (FRY microtubule binding protein)
- ABCD3 (ATP binding cassette subfamily D member 3)
- LAP3 (leucine aminopeptidase 3)
- EIF4E2 (eukaryotic translation initiation factor 4E family member 2)
- WASHC3 (WASH complex subunit 3)
- DOCK6 (dedicator of cytokinesis 6)
- ST8SIA3 (ST8 alpha-N-acetyl-neuraminide alpha-2,8-sialyltransferase 3)
- PPFIBP2 (PPFIB scaffold protein 2)
- GPR107 (G protein-coupled receptor 107)
- LOC644450
- COCH (cochlin)
- GM2A (ganglioside GM2 activator)
- DSG2 (desmoglein 2)
- RNASEH2A (ribonuclease H2 subunit A)
- KIF18B (kinesin family member 18B)
- CACNG4 (calcium voltage-gated channel auxiliary subunit gamma 4)
- DTNA (dystrobrevin alpha)
- CD44 (CD44 molecule (IN blood group))
- NUSAP1 (nucleolar and spindle associated protein 1)
- ITGA2B (integrin subunit alpha 2b)
- CCDC59 (coiled-coil domain containing 59)
- HAVCR1 (hepatitis A virus cellular receptor 1)
- ATP2A3 (ATPase sarcoplasmic/endoplasmic reticulum Ca2+ transporting 3)
- C11orf71 (chromosome 11 open reading frame 71)
- HINT1 (histidine triad nucleotide binding protein 1)
- CACNG5 (calcium voltage-gated channel auxiliary subunit gamma 5)
- CNOT8 (CCR4-NOT transcription complex subunit 8)
- NRIP3 (nuclear receptor interacting protein 3)
- NRIP2 (nuclear receptor interacting protein 2)
- MATR3 (matrin 3)
- CALHM2 (calcium homeostasis modulator family member 2)
- JUN (Jun proto-oncogene, AP-1 transcription factor subunit)
- NRP1 (neuropilin 1)
- ANKRD10 (ankyrin repeat domain 10)
- CHD8 (chromodomain helicase DNA binding protein 8)
- CCL25 (C-C motif chemokine ligand 25)
- GJD2 (gap junction protein delta 2)
- KIF5C (kinesin family member 5C)
- HNRNPA3 (heterogeneous nuclear ribonucleoprotein A3)
- HNF4G (hepatocyte nuclear factor 4 gamma)
- BCLAF1 (BCL2 associated transcription factor 1)
- JPT2 (Jupiter microtubule associated homolog 2)
- KANSL1L (KAT8 regulatory NSL complex subunit 1 like)
- SNRPD1 (small nuclear ribonucleoprotein D1 polypeptide)
- ATP2B1 (ATPase plasma membrane Ca2+ transporting 1)
- CARMIL1 (capping protein regulator and myosin 1 linker 1)
- GZMA (granzyme A)
- CIAPIN1 (cytokine induced apoptosis inhibitor 1)
- NR0B2 (nuclear receptor subfamily 0 group B member 2)
- XK (X-linked Kx blood group antigen, Kell and VPS13A binding protein)
- IFI44L (interferon induced protein 44 like)
- AURKA (aurora kinase A)
- OTUB1 (OTU deubiquitinase, ubiquitin aldehyde binding 1)
- CEP72 (centrosomal protein 72)
- ATP8B2 (ATPase phospholipid transporting 8B2)
- NPDC1 (neural proliferation, differentiation and control 1)
- KRT31 (keratin 31)
- TCF12 (transcription factor 12)
- HEMK1 (HemK methyltransferase 1, mitochondrial release factors N(5)-glutamine)
- NPTX1 (neuronal pentraxin 1)
- PMAIP1 (phorbol-12-myristate-13-acetate-induced protein 1)
- LDAH (lipid droplet associated hydrolase)
- HBS1L (HBS1 like translational GTPase)

Down-regulated or lower (87):
AGL, AKAP13, APOC4, AQP1, ART3, ASB1, ASGR2, ATN1, ATP9A, ATXN7L1, BHLHE40, BICD2, BLK, BLM, BMP1, BOP1, CACNA1I, CANT1, CANX, CAPN1, CAPZB, CASP3, CCDC88A, CD33, CDC45,
CENPC, CER1, CETN3, CFAP68, CHD3, CLCA2, CNGB1, COL8A1, CPNE6, CPOX, CRYGA, CRYGB, CRYGC, CUL4B, DAXX, DHRS2, DNAI2, DNAJC4, DOCK6, DUSP4, EHD1, EML3, ERBB3, FAM120A, FAM131B,
FASTKD2, FKBP1A, FLT1, FOXG1, FSD1, GAS2, GNA12, GNG11, H3C8, HFE, HHEX, HLA-DRA, HNRNPH2, IFNA2, INVS, KIF14, LDLRAP1, LRP10, LYRM1, OXA1L, PFKL, PRR5, PSMB10, PSMC6, PWP1,
SIRT3, SNHG20, STAT5B, TACC2, THBS2, ZNF79, ZNHIT2, ZNHIT6, ZSCAN2, ZWILCH, ZXDB, ZXDC

Set: CPC017 A375 6H-cinobufagin-10.0
